Organism: Homo sapiens
Source: Harmonizome dataset CM4AI KOLF21J CRISPRi Gene Perturbation Atlas
Set type: gene perturbation
Association: gene-gene perturbation associations by differential expression of gene A following perturbation of gene B
Measurement: gene expression by RNA-seq

Increased expression (228):
CCR6, SERPINA11, PLIN4, PRICKLE4, DCAF4L1, CASP4, MYBPC3, OR10A2, ADTRP, SLC25A41, TMEM191B, NAB2, USP26, NOTO, MAGEB3, FOXD3, ACOT1, OR4N2, TXLNG, ZNF99, ARHGDIB, MEP1A, FAM187B, CSRP3, PERM1,
OR2AG1, MLNR, NANOS2, TAS2R19, MPL, PTGS2, SCAI, SLC22A7, TP53INP2, EMCN, GRM6, PRSS36, KCNE2, MOGAT3, SLC16A8, TUBB8, C19orf67, NUGGC, NRROS, GCKR, SFTPB, BAAT, TNFRSF9, HPGD, DSPP,
LOC128125816, ALPG, ANGPTL8, GIPC3, GBP3, YIPF7, AVPR1B, MYH1, VN1R1, SPI1, RBL1, EPOP, BICRAL, MYOCOS, CIMIP2C, EPCIP, SPEGNB, SMIM47, STRIT1, CPNE8-AS1, IQCN, IHO1, GSTT4, CFAP119, DUSP8,
FRG2C, STARD6, C9, NFATC3, CCR7, PIWIL3, C1QTNF9, PRRT4, PDE12, GPR180, ZIC4, C21orf91, PXDC1, DLK2, SLC2A7, LMNTD1, SMPX, GCA, NHLH1, GC, TBX10, GATA1, SDR16C5, CNTN6, DSG1,
LRRC46, FIBIN, MCCD1, EVPLL, TAT, IL40, DSC2, PPP1R14D, FBXO40, FBXO47, ZFP92, TRIM55, NPFFR2, OR56A3, LCNL1, LCT, ZNF541, TNR, C11orf91, CXCR2, CNKSR1, CYP1A1, HMGB4, KLK7, SPATA9,
SPEF1, RAB27B, ORM1, DEFB135, MYADML2, NAT1, LAMB4, ETV3L, CLEC18B, CXorf58, TEX29, PRTN3, CTSS, VSTM1, IL9R, LY96, CRYBA1, SLC17A8, SCNN1D, SIGLEC14, B4GALNT2, CDH17, VAV1, LY6G6C, MAFA,
FOXP3, CHAT, APOL1, FGF17, PATE1, CCDC28A, RERGL, DAND5, PLGLB2, TGM7, ZPLD1, KRTAP13-4, ALDH1A2, DCST1, GPRASP1, GPRC5D, PAQR6, KCNK18, ANXA1, MSANTD1, PRSS57, PRSS54, HSPB2, PRND, FCN3,
GNG8, GABRQ, APOH, RUNX1T1, ENDOU, ZNF679, CLEC18C, GRIN1, TNS1-AS1, CPED1, GPSM2, TMEM69, KIF24, PRODH, TLR2, STARD5, LSM12, CRYL1, TRIM25, RBM4, FGD1, RRBP1, TFG, UNC50, NIPA1,
MATN2, MROH9, INTS13, ASXL3, MT1E, ABCA5, RIPOR1, GRPEL2, MFSD2A, ZNF709, MAP2K7, PHF7, CIRBP, A2ML1, L3MBTL1, ZNF570, ADCY8, CREB3L1, ANO2, ANTXR2, SNX1, P4HTM, SERPINB6, HYCC1, STARD10,
TMEM9B, PCBP4, G6PC3

Decreased expression (118):
- DNAJC1 (DnaJ heat shock protein family (Hsp40) member C1)
- ZNF397 (zinc finger protein 397)
- ENPP4 (ectonucleotide pyrophosphatase/phosphodiesterase 4)
- RNF14 (ring finger protein 14)
- KCTD7 (potassium channel tetramerization domain containing 7)
- SLC34A2 (solute carrier family 34 member 2)
- SIX1 (SIX homeobox 1)
- CDK5RAP2 (CDK5 regulatory subunit associated protein 2)
- APOL6 (apolipoprotein L6)
- MEP1B (meprin A subunit beta)
- SLC7A3 (solute carrier family 7 member 3)
- CDON (cell adhesion associated, oncogene regulated)
- SAXO5 (stabilizer of axonemal microtubules 5)
- LTBP2 (latent transforming growth factor beta binding protein 2)
- ZMYND12 (zinc finger MYND-type containing 12)
- VMAC (vimentin type intermediate filament associated coiled-coil protein)
- SLC5A2 (solute carrier family 5 member 2)
- MS4A12 (membrane spanning 4-domains A12)
- MUSK (muscle associated receptor tyrosine kinase)
- BRMS1L (BRMS1 like transcriptional repressor)
- USP50 (ubiquitin specific peptidase 50)
- EFNA1 (ephrin A1)
- CRIP1 (cysteine rich protein 1)
- SYNPO2L (synaptopodin 2 like)
- BMP7 (bone morphogenetic protein 7)
- KCNB2 (potassium voltage-gated channel subfamily B member 2)
- EGFL6 (EGF like domain multiple 6)
- SCN2A (sodium voltage-gated channel alpha subunit 2)
- CFAP54 (cilia and flagella associated protein 54)
- NPY (neuropeptide Y)
- GRM2 (glutamate metabotropic receptor 2)
- RPL41 (ribosomal protein L41)
- PSD2 (pleckstrin and Sec7 domain containing 2)
- SPATA32 (spermatogenesis associated 32)
- BBS12 (Bardet-Biedl syndrome 12)
- NFS1 (NFS1 cysteine desulfurase)
- TSPAN7 (tetraspanin 7)
- SIAH1 (siah E3 ubiquitin protein ligase 1)
- FBXO48 (F-box protein 48)
- RHBDL3 (rhomboid like 3)
- ZNF841 (zinc finger protein 841)
- KLK4 (kallikrein related peptidase 4)
- MESP1 (mesoderm posterior bHLH transcription factor 1)
- ACSL5 (acyl-CoA synthetase long chain family member 5)
- GPAT3 (glycerol-3-phosphate acyltransferase 3)
- CSDC2 (cold shock domain containing C2)
- CDH22 (cadherin 22)
- CCNI2 (cyclin I family member 2)
- MARCHF10 (membrane associated ring-CH-type finger 10)
- CASQ1 (calsequestrin 1)
- H3C13 (H3 clustered histone 13)
- PCDH12 (protocadherin 12)
- ENTPD3 (ectonucleoside triphosphate diphosphohydrolase 3)
- HUS1B (HUS1 checkpoint clamp component B)
- CAV2 (caveolin 2)
- CDKN2A (cyclin dependent kinase inhibitor 2A)
- GULP1 (GULP PTB domain containing engulfment adaptor 1)
- AP2A1 (adaptor related protein complex 2 subunit alpha 1)
- CLDN23 (claudin 23)
- RBM44 (RNA binding motif protein 44)
- EFCAB5 (EF-hand calcium binding domain 5)
- EFCAB9 (EF-hand calcium binding domain 9)
- TBC1D9 (TBC1 domain family member 9)
- GCSAM (germinal center associated signaling and motility)
- ZNF540 (zinc finger protein 540)
- POLR3G (RNA polymerase III subunit G)
- HTR1E (5-hydroxytryptamine receptor 1E)
- CLEC4C (C-type lectin domain family 4 member C)
- CCDC178 (coiled-coil domain containing 178)
- MGAT5 (alpha-1,6-mannosylglycoprotein 6-beta-N-acetylglucosaminyltransferase)
- SFPQ (splicing factor proline and glutamine rich)
- IFNGR1 (interferon gamma receptor 1)
- TMEM160 (transmembrane protein 160)
- RASGRF2 (Ras protein specific guanine nucleotide releasing factor 2)
- MYEF2 (myelin expression factor 2)
- DOCK5 (dedicator of cytokinesis 5)
- MEX3C (mex-3 RNA binding family member C)
- MEDAG (mesenteric estrogen dependent adipogenesis)
- BEGAIN (brain enriched guanylate kinase associated)
- DRC4 (dynein regulatory complex subunit 4)
- GPR137 (G protein-coupled receptor 137)
- TLE2 (TLE family member 2, transcriptional corepressor)
- DNAH14 (dynein axonemal heavy chain 14)
- SPATC1 (spermatogenesis and centriole associated 1)
- FTSJ3 (FtsJ RNA 2'-O-methyltransferase 3)
- PRDM2 (PR/SET domain 2)
- RAI14 (retinoic acid induced 14)
- ZNF251 (zinc finger protein 251)
- DVL1 (dishevelled segment polarity protein 1)
- TRAPPC2B (trafficking protein particle complex subunit 2B)
- NPIPB4 (nuclear pore complex interacting protein family member B4)
- ATP2B2 (ATPase plasma membrane Ca2+ transporting 2)
- KIF22 (kinesin family member 22)
- FBXW5 (F-box and WD repeat domain containing 5)
- TMEM186 (transmembrane protein 186)
- HEXIM2 (HEXIM P-TEFb complex subunit 2)
- ADGRB1 (adhesion G protein-coupled receptor B1)
- SPTLC2 (serine palmitoyltransferase long chain base subunit 2)
- RNLS (renalase, FAD dependent amine oxidase)
- VSTM2B (V-set and transmembrane domain containing 2B)
- ZNF404 (zinc finger protein 404)
- LIN7B (lin-7 cell polarity scaffold B)
- EHD1 (EH domain containing 1)
- KIF1A (kinesin family member 1A)
- NCR3LG1 (natural killer cell cytotoxicity receptor 3 ligand 1)
- ZNF222 (zinc finger protein 222)
- ZNF17 (zinc finger protein 17)
- NOL7 (nucleolar protein 7)
- HDAC10 (histone deacetylase 10)
- CRTAC1 (cartilage acidic protein 1)
- NUP107 (nucleoporin 107)
- PARP4 (poly(ADP-ribose) polymerase family member 4)
- RASGEF1A (RasGEF domain family member 1A)
- KITLG (KIT ligand)
- CEBPZOS (CEBPZ opposite strand)
- FUT2 (fucosyltransferase 2 (H blood group))
- IFT54 (intraflagellar transport 54)
- TAF9 (TATA-box binding protein associated factor 9)

Gene list: MAST3
microtubule associated serine/threonine kinase 3.  (NCBI Entrez Gene Database, 23031)
